DHRS9
Homo sapiens, Harmonizome dataset LINCS L1000 CMAP CRISPR Knockout Consensus Signatures

dehydrogenase/reductase (SDR family) member 9. This gene encodes a member of the short-chain dehydrogenases/reductases (SDR) family. The encoded protein has been identified as a moonlighting protein based on its ability to perform mechanistically distinct functions. This protein demonstrates oxidoreductase activity toward hydroxysteroids and is able to convert 3-alpha-tetrahydroprogesterone to dihydroxyprogesterone and 3-alpha-androstanediol to dihydroxyprogesterone in the cytoplasm, and may additionally function as a transcriptional repressor in the nucleus. Alternative splicing results in multiple transcript variants. [provided by RefSeq, Jan 2014] (NCBI Entrez Gene Database, 10170)

Link: https://ncbi.nlm.nih.gov/gene/10170
Set type: gene perturbation
Association: gene-gene associations by differential expression of gene A following perturbation of gene B
Measurement: gene expression by L1000 assay

Increased expression (250):
XPO7, ALDH1A1, OXA1L, LGR4, RPS4Y1, LGR5, KDM5D, ENTPD4, CSGALNACT1, ASS1, BAG3, MTUS1, APLP2, AKR1C2, HS2ST1, MLXIP, SORL1, ALDH7A1, SERPINA1, KHDRBS3, MYOF, TNFRSF10B, LAMB1, COG7, SERINC5,
COL11A1, PSD3, SYNE3, ASRGL1, HNRNPA1, PAN2, PCSK1, HYOU1, SNAP25, KIF1A, TNFAIP3, PLCB4, WASHC4, GOLGA8A, S100A10, PTPRD, MPDZ, FERMT1, L1CAM, TRIM22, SPOCK1, TMEM230, SYNM, NID2, MLLT3,
HERPUD1, PNISR, WNK1, TCTA, AOPEP, TRMT112, IQCK, PTCH1, SULF1, MAP7, SRPRA, TGFBI, GREB1, SHTN1, ARHGAP32, INHBA, RPL10, CALCA, TSPAN8, DMD, CEMIP2, PLLP, DNAJC6, GLG1, PDZRN3,
ADCY1, PNN, UBE4A, TADA2A, POU4F1, KBTBD11, PTPRN2, AMH, PRPH, AKR1C1, YWHAH, PRKCA, DTX4, ATP2A2, ABAT, CX3CR1, VLDLR, IL1R1, SYT17, CDH1, SKP2, NFASC, OLR1, IRS2, ACTG2,
PXDN, HSP90B1, PROM1, PTK2, SNX1, MKNK2, ARHGEF10, CCP110, GLT8D2, PGD, NTM, CPS1, GNAQ, NEFH, SNHG14, AMACR, SC5D, NUDT4, TNKS, DACT1, CSE1L, RUNX1T1, MCM2, IGFBP5, PPIB,
NECTIN3, TFF1, HERC6, RARRES1, ADH5, PLOD2, ATRN, TPPP3, HLA-F, CEMIP, PCYOX1, BSCL2, OSR2, UGT8, STC1, THBS1, HSPA5, SPON1, KMT2A, ASPH, ID3, DNAAF11, TPM2, ASCL1, ZDHHC17,
NASP, TMEM231, SPATS2L, CYBA, SIK1, TJP2, RB1CC1, SLC22A4, BCLAF1, AGTPBP1, IFT57, CHAC1, FAM13A, MYO5C, ATXN1, VDAC1, NAAA, MBD1, AFF1, WWC3, SVIL, XPOT, MAGEA3, ATF4, CPM,
ZNF532, DDX42, EIF6, BRD2, PER2, MARCKS, RSRP1, CROCCP2, LRP4, TCIM, TDRD7, SCRG1, EPRS1, DNAJA1, PLA2G2A, KCNK3, SCGB2A1, NXF1, HSPA9, C11orf71, LRRC49, ASTN2, KCNJ16, BBS4, LETMD1,
ARGLU1, PIM1, ZFC3H1, NINL, SLC4A4, F3, CRYBG3, GALT, KLF6, ANXA2, LPIN1, CTBP2, MATN2, NR3C2, CDS1, PDE1A, EIF1AY, TRIM36, COL16A1, RHOBTB3, FOSB, GOLGA8H, CFAP20, CPT1A, TOMM20,
ANKRD17, COQ8A, PDIA6, SMARCA1, PGM3, SLC35E2B, ADCY9, ATP8A1, UNC13B, WDR19, WFDC1, KIF1B, NFX1, CAPN2, FNBP1, HGD, NPIPA1, SGCD, OGT, ABCG2, FZD5, RCBTB1, GOLM1, NEAT1, RFX5

Decreased expression (249):
JCHAIN, SSBP2, RNASE1, DNAJA3, HPGD, XIC, S100A9, CXCL13, CXCL14, HOPX, CA12, IL1RN, GJA1, AZGP1, S100A7, SELENOP, LSM5, TFPI, SPRR1B, AREG, CRABP2, TPM4, FIS1, SCGB2A2, CYB5A,
FABP4, SFN, EMP1, PI3, LCP1, S100A2, PEA15, LTF, TMEM45A, KRT6A, GPRC5A, RNF167, CSTA, PTK2B, KRT19, KRT14, AKAP12, MMP9, KRT23, DUSP5, CST7, TPSAB1, CCL19, CHI3L1, FABP5,
LYPD3, PITX3, SPRR1A, KRT13, CD52, CHI3L2, LSP1, MS4A1, KRT10, SOX9, GEM, BST2, PLIN2, ACP5, CLEC2B, PPBP, S100A12, LY96, PMP22, RAB38, KRT5, TCF4, MZB1, KRT16, RHCG,
CD59, FAM3C, NMU, CLEC3B, CLU, LIF, CYP4B1, TM4SF1, NPY1R, CNN3, CTSH, GNB2, POU2AF1, COCH, ADIRF, PDGFC, KRT6B, NIBAN1, TCL1A, MREG, CRK, TUBB2A, MALL, CD82, CCL20,
KLK5, PRKAR2B, RGS13, RRAGD, FSTL1, SCEL, APOBEC3G, MARCKSL1, UGCG, S100A8, CXCL12, CRCT1, ATP5MF, SERPINB2, CA2, PSMD4, IFI27, ECM1, AKR7A2, GBE1, TNFRSF17, TEX30, CPA3, TAGLN2, BCL2A1,
PHLDA1, GATM, MCUB, AQP3, MT1E, PIK3CA, NRN1, GUSBP3, CALML3, NDUFA3, BTK, CSF2RB, TGFB1, ATP6V1D, DMBT1, SMARCD2, CCL22, SPRR3, SH3BGRL, FGG, NXT2, VASP, PIP, TMEM158, SPRR2B,
CLIC5, SMURF2, FADD, SPON2, CR2, RHOH, SPINK2, WTAP, CEACAM6, SLC5A6, CLC, GRWD1, IGFBP4, DAPK3, HDAC9, ALOX5AP, FCER1A, IL7R, GPM6A, ZNF43, ARHGEF1, NPEPL1, RAB13, YWHAE, RIT1,
PDAP1, TACSTD2, CLCA2, PTGS2, ALDH3B2, TSC22D1, RGS2, TFPT, LSM1, ESR1, HBD, CTSD, C1orf115, STK26, HAUS3, VWF, MPC2, CFD, NSG1, AK4, COX7B, PAM16, PFDN4, ADRB2, UQCR11,
QSOX1, PNPLA2, SPINK5, NDUFS4, TSPO, ZFP36L1, ACOT9, C1QA, SLC7A8, FCGR2B, ARF5, LMNB1, NCF1C, CD36, HILPDA, THBD, UXT, LGALS2, SELP, GATAD2A, PLBD1, HAL, TPST2, ADH1B, SDC4,
ARHGAP29, DCN, PCOLCE2, DNASE1L3, STC2, MMP14, HYAL2, SERPINB5, GPR137B, KAZN, TNFSF10, NDUFB1, PRSS8, LY6D, SNCA, POLR2L, CD19, LAD1, ACKR1, PPP1R3C, RBM47, PKM, RND3, GCK
